Silenced gene: COX15
Species: Homo sapiens
Database: CM4AI KOLF21J CRISPRi Gene Perturbation Atlas, Harmonizome

Up-regulated genes (275):
KLHDC1, ACP4, C12orf75, TRIM50, ANP32A, ADGB, CNR2, SHE, MMP24OS, SKP1, CARD9, LOC122539214, KCNMB4, RPEL1, STOX2, LYLDT1, SLC2A2, OR4D2, VMO1, NPC2, TEKT2, IL6ST, IL2RB, IFITM3, IRGQ,
COX4I2, CERKL, RPS27A, CDCA7L, PSG8, ALKBH4, TYRP1, TRAIP, ZNF593OS, KLHL41, BOD1, LRG1, PTH1R, HES4, PPEF2, ZPLD1, PCDHB10, PCGF1, SLN, FGFBP2, TAS2R8, FCRLB, PRMT1, LTA4H, CIMAP1D,
CLEC6A, SPMIP11, SCNN1B, OVOL3, SULT2A1, IL22RA1, CIAO2B, DRD1, CCL15, CCR8, SOST, NANOS3, BRI3, BDKRB1, RAET1E, HERC4, IL2RG, FTL, UNC13C, PPP1R3A, B2M, KNG1, PAX8, NWD1, MATN3,
ARSH, KCNV1, FAM177A1, DRAM1, STX2, C9orf50, RPS5, TDRD9, P2RY6, CD3G, ADGRB1, SQOR, ASIC3, METTL25B, ADRA2A, CD28, ACY1, MYEOV, SMIM23, NRN1, CCL19, PRDM12, SNPH, DSG3, CLDN5,
PRSS21, RPS18, ITGA7, MYO16, IZUMO1, IRX5, TMEM106C, PFDN2, POPDC2, UBE3B, SLC2A5, CLEC4A, TNIP2, LAGE3, CPB2, SPTLC3, RACK1, INHA, CDHR5, RPS28, LYSET, NUTM2B, SNAPC5, ENDOG, ETV3L,
TRH, FADS6, DCAF8L2, ZIM2, EEF2, NLRP14, ZNF80, UQCRH, LEKR1, UPF1, FLG2, RNF138, ZNF324B, LANCL3, WNT8B, SERF2, VPS26C, ATP5MC2, RTBDN, CRYGA, NPR3, EIF4A2, TOMM7, SUN1, C19orf25,
RACGAP1, RAPSN, IL26, PHTF2, MAN1B1, GALR2, RGS16, MMP13, TRIM31, ZAP70, LDHAL6B, CCDC198, GKAP1, GLUD2, P2RY13, MMP3, GRIN1, TNR, MEN1, TBX21, MSX1, HCRTR1, FGD2, CD34, EIF2S1,
TMPRSS12, EIF3L, DNAH12, PATE2, ZNF205, PHB2, CELF6, RPS8, ZG16B, MACROD2, ANKRD33, KCNE2, ODF1, PFDN5, SLC39A12, ROPN1L, NEURL3, ACTG1, SEPHS1, RPL12, PRND, MTX2, ABCG5, KLC1, NYAP2,
TTLL10, GSPT1, OR52P1, PIN1, GPD1, PHYH, WNT7B, ARCN1, SCNN1D, OTUB1, EIF1, CACNA1S, MED18, BFSP2, H1-3, RPL10, GCM2, HNRNPK, ATP5MC3, TLDC2, STK3, CNIH2, TEKT1, INHBB, SP5,
MICOS10, ROM1, CA5A, CPLX3, TMSB4X, TCN2, GADD45A, PRSS57, PSMA2, MBP, DCAF5, C17orf78, ALLC, RPL39, CCL27, TRPM8, TSPAN13, SNX2, GDF6, TEDC2, RNPS1, TAS2R5, MYOM3, NOP10, CGB2,
NFIL3, TMEM18, LCLAT1, LRRC43, ABCC11, DIPK1C, SPATC1L, NDUFAF1, TGOLN2, PTCRA, UBA52, CHRM3, PAGE4, CMPK2, JUN, LMOD2, ANGPTL7, VSX2, ADAP1, MAFG, EIF4E1B, PGA5, PON1, C10orf62, LGR5
